Gene set: CPC019 HT29 6H-BRD-K65904652-10.0
Species: Homo sapiens
Database: Enrichr library LINCS L1000 Chem Pert
Set type: genes differentially expressed after treatment with a drug or compound
Resource: https://clue.io/

Up-regulated or higher (15):
AP3S2, ARID4B, AURKA, C5, CCND3, CDC6, DMAC2, ETS2, FBXO11, FUBP1, HESX1, ICAM3, IFNA2, KANSL1L, NOTCH1

Down-regulated or lower (22):
- CRHR2 (corticotropin releasing hormone receptor 2)
- ZYX (zyxin)
- HUNK (hormonally up-regulated Neu-associated kinase)
- ZNF783 (zinc finger protein 783)
- HTR3A (5-hydroxytryptamine receptor 3A)
- ATP2B1 (ATPase plasma membrane Ca2+ transporting 1)
- RAB3GAP2 (RAB3 GTPase activating non-catalytic protein subunit 2)
- CXCL2 (C-X-C motif chemokine ligand 2)
- DTNB (dystrobrevin beta)
- CUL9 (cullin 9)
- CASP1 (caspase 1)
- RPAIN (RPA interacting protein)
- ZNF79 (zinc finger protein 79)
- ZNHIT2 (zinc finger HIT-type containing 2)
- ZSCAN12 (zinc finger and SCAN domain containing 12)
- ZNHIT6 (zinc finger HIT-type containing 6)
- PHKA1 (phosphorylase kinase regulatory subunit alpha 1)
- PDGFRL (platelet derived growth factor receptor like)
- ZZEF1 (zinc finger ZZ-type and EF-hand domain containing 1)
- ZNHIT3 (zinc finger HIT-type containing 3)
- ZSCAN16 (zinc finger and SCAN domain containing 16)
- USP15 (ubiquitin specific peptidase 15)
